Organism: Homo sapiens
Source: Harmonizome dataset Tahoe Therapeutics Tahoe 100M Perturbation Atlas
Set type: drug perturbation
Association: gene-drug perturbation associations by differential expression of gene following drug perturbation
Measurement: gene expression by RNA-seq

Increased expression (100):
IGFBP3, PCLO, NAMPT, APLP2, MBNL2, ELL2, ANXA1, DNER, POLR2A, TAF1D, YAP1, ABL1, EEF2, TXNRD1, NUP58, EPAS1, ANLN, P4HA1, MYH9, SLC2A3, DERA, TXNIP, EEF1A1, PPP1R12A, CHD1,
NPM1, GFPT1, ERRFI1, DIAPH3, FOS, IARS1, RNF145, PDIA3, TOP2A, KIF5B, FAM168A, COPA, XPO1, ANKRD28, TSC22D2, SMAD3, ESYT2, DGKD, CKAP5, PABPC1, SPTBN1, RANBP2, ITGB1, CRIM1, CEP250,
P4HB, CENPE, APP, HSP90B1, HILPDA, WDFY2, RAB8B, RAD23B, VPS13C, KIF1B, TPX2, AMBRA1, GPRC5A, PUM2, PDE4D, GOLGA4, PIBF1, FAM13A, NUMA1, STRBP, PDE10A, MRE11, CANX, ARRDC3, DMXL2,
ANKRD11, PALS1, HDLBP, IPO5, SSH2, IFRD1, SRPK2, UBE2O, CKAP2, PNN, BHLHE40, PSMD14, UAP1, IQGAP1, SUCO, GALNT2, YWHAE, MIS18BP1, CEP290, OXSR1, LCORL, ZNF670, NCAPD2, PCM1, RCAN1

Decreased expression (100):
- VIM (vimentin)
- TPT1 (tumor protein, translationally-controlled 1)
- GAPDH (glyceraldehyde-3-phosphate dehydrogenase)
- ZC3HAV1 (zinc finger CCCH-type containing, antiviral 1)
- TMSB10 (thymosin beta 10)
- FNDC3B (fibronectin type III domain containing 3B)
- PRSS23 (serine protease 23)
- PRKCA (protein kinase C alpha)
- IMMP2L (inner mitochondrial membrane peptidase subunit 2)
- HMGA2 (high mobility group AT-hook 2)
- ZBTB20 (zinc finger and BTB domain containing 20)
- DST (dystonin)
- LDHA (lactate dehydrogenase A)
- SERPINE2 (serpin family E member 2)
- KCNMA1 (potassium calcium-activated channel subfamily M alpha 1)
- TIMP1 (TIMP metallopeptidase inhibitor 1)
- RSF1 (remodeling and spacing factor 1)
- MTHFD1L (methylenetetrahydrofolate dehydrogenase (NADP+ dependent) 1 like)
- PRR16 (proline rich 16)
- DDX60 (DExD/H-box helicase 60)
- RAI14 (retinoic acid induced 14)
- SLC25A37 (solute carrier family 25 member 37)
- ITGA2 (integrin subunit alpha 2)
- RAD51B (RAD51 paralog B)
- NAV3 (neuron navigator 3)
- ANGPTL4 (angiopoietin like 4)
- NAV2 (neuron navigator 2)
- TANC2 (tetratricopeptide repeat, ankyrin repeat and coiled-coil containing 2)
- UBE2E2 (ubiquitin conjugating enzyme E2 E2)
- NT5E (5'-nucleotidase ecto)
- IER3 (immediate early response 3)
- SVIL (supervillin)
- BMPR2 (bone morphogenetic protein receptor type 2)
- ERC2 (ELKS/RAB6-interacting/CAST family member 2)
- UACA (uveal autoantigen with coiled-coil domains and ankyrin repeats)
- PARD3 (par-3 family cell polarity regulator)
- SPOCK1 (SPARC (osteonectin), cwcv and kazal like domains proteoglycan 1)
- VCL (vinculin)
- DPYD (dihydropyrimidine dehydrogenase)
- PTPRK (protein tyrosine phosphatase receptor type K)
- LRRFIP1 (LRR binding FLII interacting protein 1)
- ARMH4 (armadillo like helical domain containing 4)
- PLOD2 (procollagen-lysine,2-oxoglutarate 5-dioxygenase 2)
- NALCN (sodium leak channel, non-selective)
- MAP3K2 (mitogen-activated protein kinase kinase kinase 2)
- ASXL1 (ASXL transcriptional regulator 1)
- TM4SF1 (transmembrane 4 L six family member 1)
- OSMR (oncostatin M receptor)
- N4BP2L2 (NEDD4 binding protein 2 like 2)
- THSD4 (thrombospondin type 1 domain containing 4)
- MAP4K4 (mitogen-activated protein kinase kinase kinase kinase 4)
- SLC2A13 (solute carrier family 2 member 13)
- SDC4 (syndecan 4)
- S100A10 (S100 calcium binding protein A10)
- ENO1 (enolase 1)
- ERBIN (erbb2 interacting protein)
- BPTF (bromodomain PHD finger transcription factor)
- GNAS (GNAS complex locus)
- PRH1 (proline rich protein HaeIII subfamily 1)
- TBCA (tubulin folding cofactor A)
- PARP14 (poly(ADP-ribose) polymerase family member 14)
- RPL35A (ribosomal protein L35a)
- ENO2 (enolase 2)
- SMYD3 (SET and MYND domain containing 3)
- EGFR (epidermal growth factor receptor)
- RBM25 (RNA binding motif protein 25)
- IFIT2 (interferon induced protein with tetratricopeptide repeats 2)
- PODXL (podocalyxin like)
- GPATCH2L (G-patch domain containing 2 like)
- SEMA4B (semaphorin 4B)
- DCBLD2 (discoidin, CUB and LCCL domain containing 2)
- LMO7 (LIM domain 7)
- RABGEF1 (RAB guanine nucleotide exchange factor 1)
- MT2A (metallothionein 2A)
- AGAP1 (ArfGAP with GTPase domain, ankyrin repeat and PH domain 1)
- FMN1 (formin 1)
- PGK1 (phosphoglycerate kinase 1)
- CALM1 (calmodulin 1)
- FBXO11 (F-box protein 11)
- PTPRG (protein tyrosine phosphatase receptor type G)
- AEBP2 (AE binding protein 2)
- RPL9 (ribosomal protein L9)
- SMURF2 (SMAD specific E3 ubiquitin protein ligase 2)
- AKT3 (AKT serine/threonine kinase 3)
- RPS3 (ribosomal protein S3)
- SERPINE1 (serpin family E member 1)
- PNISR (PNN interacting serine and arginine rich protein)
- CCND1 (cyclin D1)
- TTC17 (tetratricopeptide repeat domain 17)
- PRELID2 (PRELI domain containing 2)
- BICD1 (BICD cargo adaptor 1)
- RIGI (RNA sensor RIG-I)
- PMAIP1 (phorbol-12-myristate-13-acetate-induced protein 1)
- ELF2 (E74 like ETS transcription factor 2)
- FNDC3A (fibronectin type III domain containing 3A)
- IGF2BP3 (insulin like growth factor 2 mRNA binding protein 3)
- S100A6 (S100 calcium binding protein A6)
- NPEPPS (aminopeptidase puromycin sensitive)
- B2M (beta-2-microglobulin)
- RPL36 (ribosomal protein L36)

Gene set: Adenine_SW 1271
Adenine perturbation in SW 1271 cell line (Tahoe Therapeutics)
